# matrine

Organism: Homo sapiens
Source: Harmonizome dataset LINCS L1000 CMAP Chemical Perturbation Consensus Signatures
Set type: small molecule perturbation
Association: gene-small molecule associations by differential expression of gene following small molecule perturbation
Measurement: gene expression by L1000 assay

An alkaloid that has formula C15H24N2O. (Chemical Entities of Biological Interest Ontology, CHEBI_6700)

Increased expression (5):
IKZF1, PPP1R13B, EPHB2, FIS1, TIMM17B

Decreased expression (2):
E2F2, COPS7A
